# LJP006 SKBR3 24H-BMS-387032-10

Organism: Homo sapiens
Source: Enrichr library LINCS L1000 Chem Pert
Set type: genes differentially expressed after treatment with a drug or compound
Resource: https://clue.io/

Up-regulated or higher (139):
- COL1A2 (collagen type I alpha 2 chain)
- GATM (glycine amidinotransferase)
- DUSP1 (dual specificity phosphatase 1)
- GPM6B (glycoprotein M6B)
- ATF3 (activating transcription factor 3)
- ITGA4 (integrin subunit alpha 4)
- SST (somatostatin)
- PAM (peptidylglycine alpha-amidating monooxygenase)
- TENT5A (terminal nucleotidyltransferase 5A)
- MXRA7 (matrix remodeling associated 7)
- RRAGD (Ras related GTP binding D)
- CCL5 (C-C motif chemokine ligand 5)
- CELF2 (CUGBP Elav-like family member 2)
- ADH1B (alcohol dehydrogenase 1B (class I), beta polypeptide)
- STC1 (stanniocalcin 1)
- MECOM (MDS1 and EVI1 complex locus)
- HSD17B4 (hydroxysteroid 17-beta dehydrogenase 4)
- COL5A2 (collagen type V alpha 2 chain)
- CCN2 (cellular communication network factor 2)
- IFITM2 (interferon induced transmembrane protein 2)
- PVALB (parvalbumin)
- TSPAN7 (tetraspanin 7)
- IGFBP7 (insulin like growth factor binding protein 7)
- FOLR1 (folate receptor alpha)
- LGALS1 (galectin 1)
- PAK1 (p21 (RAC1) activated kinase 1)
- ACOT13 (acyl-CoA thioesterase 13)
- YPEL5 (yippee like 5)
- H2BC5 (H2B clustered histone 5)
- MDK (midkine)
- HACD1 (3-hydroxyacyl-CoA dehydratase 1)
- MYL9 (myosin light chain 9)
- CAV1 (caveolin 1)
- MEF2C (myocyte enhancer factor 2C)
- CCNA1 (cyclin A1)
- FBN1 (fibrillin 1)
- SERPINE2 (serpin family E member 2)
- SERPINB1 (serpin family B member 1)
- EMP3 (epithelial membrane protein 3 (MAM blood group))
- COTL1 (coactosin like F-actin binding protein 1)
- CEP70 (centrosomal protein 70)
- IDO1 (indoleamine 2,3-dioxygenase 1)
- FHL1 (four and a half LIM domains 1)
- AK4 (adenylate kinase 4)
- AMPD3 (adenosine monophosphate deaminase 3)
- PITPNC1 (phosphatidylinositol transfer protein cytoplasmic 1)
- ABCA1 (ATP binding cassette subfamily A member 1)
- ALDH5A1 (aldehyde dehydrogenase 5 family member A1)
- IGFBP2 (insulin like growth factor binding protein 2)
- LMO4 (LIM domain only 4)
- AP3S1 (adaptor related protein complex 3 subunit sigma 1)
- MAN2A1 (mannosidase alpha class 2A member 1)
- TXNIP (thioredoxin interacting protein)
- RBP1 (retinol binding protein 1)
- EIF5A (eukaryotic translation initiation factor 5A)
- CXCL9 (C-X-C motif chemokine ligand 9)
- ITM2C (integral membrane protein 2C)
- ANXA1 (annexin A1)
- GSTP1 (glutathione S-transferase pi 1)
- RHOV (ras homolog family member V)
- WWTR1 (WW domain containing transcription regulator 1)
- STK10 (serine/threonine kinase 10)
- EGR1 (early growth response 1)
- PROM1 (prominin 1)
- ZNF91 (zinc finger protein 91)
- BLNK (B cell linker)
- ADA2 (adenosine deaminase 2)
- CCL20 (C-C motif chemokine ligand 20)
- FST (follistatin)
- DSP (desmoplakin)
- IGF2BP3 (insulin like growth factor 2 mRNA binding protein 3)
- GPX3 (glutathione peroxidase 3)
- FOSB (FosB proto-oncogene, AP-1 transcription factor subunit)
- CHAC1 (ChaC glutathione specific gamma-glutamylcyclotransferase 1)
- LAMC1 (laminin subunit gamma 1)
- JADE2 (jade family PHD finger 2)
- COL4A5 (collagen type IV alpha 5 chain)
- GNAI1 (G protein subunit alpha i1)
- SMYD3 (SET and MYND domain containing 3)
- TFPI2 (tissue factor pathway inhibitor 2)
- SFRP1 (secreted frizzled related protein 1)
- LAMP3 (lysosome associated membrane protein 3)
- TGFA (transforming growth factor alpha)
- PRKAR2B (protein kinase cAMP-dependent type II regulatory subunit beta)
- LOX (lysyl oxidase)
- ASRGL1 (asparaginase and isoaspartyl peptidase 1)
- MBP (myelin basic protein)
- IFITM3 (interferon induced transmembrane protein 3)
- WSB1 (WD repeat and SOCS box containing 1)
- RABGAP1L (RAB GTPase activating protein 1 like)
- CALB1 (calbindin 1)
- SMC1A (structural maintenance of chromosomes 1A)
- PRPF4 (pre-mRNA splicing tri-snRNP complex factor PRPF4)
- CFI (complement factor I)
- ANPEP (alanyl aminopeptidase, membrane)
- ISYNA1 (inositol-3-phosphate synthase 1)
- LGALS3 (galectin 3)
- IGF2BP2 (insulin like growth factor 2 mRNA binding protein 2)
- NR4A2 (nuclear receptor subfamily 4 group A member 2)
- MT1F (metallothionein 1F)
- IGHM (immunoglobulin heavy constant mu)
- IL2RG (interleukin 2 receptor subunit gamma)
- SLC39A4 (solute carrier family 39 member 4)
- VWA5A (von Willebrand factor A domain containing 5A)
- PDK4 (pyruvate dehydrogenase kinase 4)
- MSN (moesin)
- PDLIM1 (PDZ and LIM domain 1)
- MFAP5 (microfibril associated protein 5)
- CHI3L1 (chitinase 3 like 1)
- CD320 (CD320 molecule)
- TNNT1 (troponin T1, slow skeletal type)
- NQO2 (N-ribosyldihydronicotinamide:quinone dehydrogenase 2)
- NME4 (NME/NM23 nucleoside diphosphate kinase 4)
- NBL1 (NBL1, DAN family BMP antagonist)
- REEP5 (receptor accessory protein 5)
- ADD3 (adducin 3)
- H1-2 (H1.2 linker histone, cluster member)
- RHOQ (ras homolog family member Q)
- PECAM1 (platelet and endothelial cell adhesion molecule 1)
- ABCA8 (ATP binding cassette subfamily A member 8)
- SERPINF1 (serpin family F member 1)
- ITM2A (integral membrane protein 2A)
- BSG (basigin (Ok blood group))
- EGFL6 (EGF like domain multiple 6)
- PTGS1 (prostaglandin-endoperoxide synthase 1)
- ATP2C1 (ATPase secretory pathway Ca2+ transporting 1)
- CYBA (cytochrome b-245 alpha chain)
- CYBRD1 (cytochrome b reductase 1)
- CAPG (capping actin protein, gelsolin like)
- XIST (X inactive specific transcript)
- IFITM1 (interferon induced transmembrane protein 1)
- HCLS1 (hematopoietic cell-specific Lyn substrate 1)
- SLC26A2 (solute carrier family 26 member 2)
- TF (transferrin)
- PTPRC (protein tyrosine phosphatase receptor type C)
- DEPTOR (DEP domain containing MTOR interacting protein)
- CDKN1C (cyclin dependent kinase inhibitor 1C)
- MXI1 (MAX interactor 1, dimerization protein)
- SRPRA (SRP receptor subunit alpha)

Down-regulated or lower (106):
- MSL1 (MSL complex subunit 1)
- GDI2 (GDP dissociation inhibitor 2)
- HSPH1 (heat shock protein family H (Hsp110) member 1)
- S100A7 (S100 calcium binding protein A7)
- NKX3-1 (NK3 homeobox 1)
- UBE3C (ubiquitin protein ligase E3C)
- S100A9 (S100 calcium binding protein A9)
- CYP1B1 (cytochrome P450 family 1 subfamily B member 1)
- DEK (DEK proto-oncogene)
- TXNRD1 (thioredoxin reductase 1)
- SLC24A3 (solute carrier family 24 member 3)
- USP1 (ubiquitin specific peptidase 1)
- UBE2I (ubiquitin conjugating enzyme E2 I)
- TMEM97 (transmembrane protein 97)
- XPO1 (exportin 1)
- TXLNA (taxilin alpha)
- AKR1B10 (aldo-keto reductase family 1 member B10)
- CEBPB (CCAAT enhancer binding protein beta)
- RAE1 (ribonucleic acid export 1)
- KRT23 (keratin 23)
- TNPO1 (transportin 1)
- BCL6 (BCL6 transcription repressor)
- DCK (deoxycytidine kinase)
- RAB22A (RAB22A, member RAS oncogene family)
- PNP (purine nucleoside phosphorylase)
- TLE1 (TLE family member 1, transcriptional corepressor)
- CDC42EP4 (CDC42 effector protein 4)
- C2CD5 (C2 calcium dependent domain containing 5)
- EXT1 (exostosin glycosyltransferase 1)
- SELE (selectin E)
- NFKBIA (NFKB inhibitor alpha)
- TOP2A (DNA topoisomerase II alpha)
- WIPF2 (WAS/WASL interacting protein family member 2)
- CD24 (CD24 molecule)
- SMC4 (structural maintenance of chromosomes 4)
- GPX2 (glutathione peroxidase 2)
- LBR (lamin B receptor)
- HSPA1A (heat shock protein family A (Hsp70) member 1A)
- CEACAM5 (CEA cell adhesion molecule 5)
- MELK (maternal embryonic leucine zipper kinase)
- DEGS1 (delta 4-desaturase, sphingolipid 1)
- TACSTD2 (tumor associated calcium signal transducer 2)
- B4GALT5 (beta-1,4-galactosyltransferase 5)
- XBP1 (X-box binding protein 1)
- NPY1R (neuropeptide Y receptor Y1)
- SCAND1 (SCAN domain containing 1)
- CDK1 (cyclin dependent kinase 1)
- RRM2 (ribonucleotide reductase regulatory subunit M2)
- CASC3 (CASC3 exon junction complex subunit)
- USP22 (ubiquitin specific peptidase 22)
- BLCAP (BLCAP apoptosis inducing factor)
- ZMIZ1 (zinc finger MIZ-type containing 1)
- EIF4A3 (eukaryotic translation initiation factor 4A3)
- ADO (2-aminoethanethiol dioxygenase)
- AHNAK (AHNAK nucleoprotein)
- TM9SF3 (transmembrane 9 superfamily member 3)
- BAG3 (BAG cochaperone 3)
- LRIG1 (leucine rich repeats and immunoglobulin like domains 1)
- DTX4 (deltex E3 ubiquitin ligase 4)
- VAPB (VAMP associated protein B and C)
- CEACAM6 (CEA cell adhesion molecule 6)
- FOXJ3 (forkhead box J3)
- TFAP2C (transcription factor AP-2 gamma)
- CDC25A (cell division cycle 25A)
- CANT1 (calcium activated nucleotidase 1)
- OPN3 (opsin 3)
- HSP90AA1 (heat shock protein 90 alpha family class A member 1)
- DNAJB1 (DnaJ heat shock protein family (Hsp40) member B1)
- DAG1 (dystroglycan 1)
- TIMM9 (translocase of inner mitochondrial membrane 9)
- ILF2 (interleukin enhancer binding factor 2)
- GARRE1 (granule associated Rac and RHOG effector 1)
- KRT7 (keratin 7)
- BLMH (bleomycin hydrolase)
- NOP56 (NOP56 ribonucleoprotein)
- HSPA8 (heat shock protein family A (Hsp70) member 8)
- EFNA1 (ephrin A1)
- PCNA (proliferating cell nuclear antigen)
- RNPS1 (RNA binding protein with serine rich domain 1)
- INHBB (inhibin subunit beta B)
- CCDC47 (coiled-coil domain containing 47)
- MSMB (microseminoprotein beta)
- CALM1 (calmodulin 1)
- MYC (MYC proto-oncogene, bHLH transcription factor)
- MARCKS (myristoylated alanine rich protein kinase C substrate)
- PSMD3 (proteasome 26S subunit, non-ATPase 3)
- SOCS1 (suppressor of cytokine signaling 1)
- CXCL14 (C-X-C motif chemokine ligand 14)
- ZNF217 (zinc finger protein 217)
- GCH1 (GTP cyclohydrolase 1)
- ZWINT (ZW10 interacting kinetochore protein)
- KRT15 (keratin 15)
- ATP1B1 (ATPase Na+/K+ transporting subunit beta 1)
- SDC4 (syndecan 4)
- NUP62 (nucleoporin 62)
- RIN2 (Ras and Rab interactor 2)
- NET1 (neuroepithelial cell transforming 1)
- CSTF1 (cleavage stimulation factor subunit 1)
- SMCO4 (single-pass membrane protein with coiled-coil domains 4)
- FBL (fibrillarin rRNA 2'-O-methyltransferase)
- CSE1L (chromosome segregation 1 like)
- NOTCH2 (notch receptor 2)
- PRSS2 (serine protease 2)
- TRIM29 (tripartite motif containing 29)
- LMNA (lamin A/C)
- SRSF5 (serine and arginine rich splicing factor 5)
